MGS136 Human prim myoblast diff v undiff PMID 16679024
Homo sapiens, Enrichr library SysMyo Muscle Gene Sets

Study: PMID:16679024
Set type: genes differentially expressed in disease samples or models against controls
Resource: http://sys-myo.rhcloud.com/

Down-regulated or lower (46):
ACAA2, ACO2, ADSL, ALDH1A1, APMAP, ATL1, C1S, CEP57, CFB, DRG2, E2F6, EMP1, ENTR1, ERCC3, FUNDC2, GAS1, GRSF1, GSDME, IGFBP3, IMPA2, KANSL3, LAMA2, LIPA, LRRFIP2, MAPKAP1,
MME, MXRA5, MYO10, NDUFA10, NFE2L1, NFKBIA, NNMT, PDGFRA, PEG10, PNMA8A, PTHLH, PTP4A1, RPL28, S100A10, SGCD, SH3BP5, SLC22A23, SMYD2, SRSF3, TAPBP, UBE3A
